Organism: Homo sapiens
Source: Harmonizome dataset LINCS L1000 CMAP Signatures of Differentially Expressed Genes for Small Molecules
Set type: small molecule perturbation
Association: gene-small molecule associations by differential expression of gene following small molecule perturbation
Measurement: gene expression by L1000 assay

Increased expression (141):
- WLS (Wnt ligand secretion mediator)
- CD14 (CD14 molecule)
- CLEC2B (C-type lectin domain family 2 member B)
- MKNK1 (MAPK interacting serine/threonine kinase 1)
- F13A1 (coagulation factor XIII A chain)
- ZNF292 (zinc finger protein 292)
- MAN1A1 (mannosidase alpha class 1A member 1)
- NMRK1 (nicotinamide riboside kinase 1)
- BTG2 (BTG anti-proliferation factor 2)
- ALDOB (aldolase, fructose-bisphosphate B)
- S100A8 (S100 calcium binding protein A8)
- CSF1R (colony stimulating factor 1 receptor)
- MAOA (monoamine oxidase A)
- AQP1 (aquaporin 1 (Colton blood group))
- SPINK1 (serine peptidase inhibitor Kazal type 1)
- PCSK1N (proprotein convertase subtilisin/kexin type 1 inhibitor)
- MT1F (metallothionein 1F)
- HPGD (15-hydroxyprostaglandin dehydrogenase)
- NRIP1 (nuclear receptor interacting protein 1)
- H2BC5 (H2B clustered histone 5)
- ESRP2 (epithelial splicing regulatory protein 2)
- DCN (decorin)
- XIST (X inactive specific transcript)
- LMO3 (LIM domain only 3)
- DDC (dopa decarboxylase)
- GUCY1A1 (guanylate cyclase 1 soluble subunit alpha 1)
- PDE9A (phosphodiesterase 9A)
- PLA2G2A (phospholipase A2 group IIA)
- AREG (amphiregulin)
- CLIC2 (CLIC family member 2)
- MS4A6A (membrane spanning 4-domains A6A)
- PLCB1 (phospholipase C beta 1)
- VNN1 (vanin 1)
- PCK1 (phosphoenolpyruvate carboxykinase 1)
- RNF130 (ring finger protein 130)
- LYVE1 (lymphatic vessel endothelial hyaluronan receptor 1)
- STXBP2 (syntaxin binding protein 2)
- SLC6A8 (solute carrier family 6 member 8)
- EXPH5 (exophilin 5)
- SPON1 (spondin 1)
- SERPINF1 (serpin family F member 1)
- CFB (complement factor B)
- ASS1 (argininosuccinate synthase 1)
- CITED2 (Cbp/p300 interacting transactivator with ED-rich tail 2)
- PERP (p53 apoptosis effector related to PMP22)
- ATXN7 (ataxin 7)
- GNAI1 (G protein subunit alpha i1)
- DENND1B (DENN domain containing 1B)
- MS4A3 (membrane spanning 4-domains A3)
- LPAR6 (lysophosphatidic acid receptor 6)
- MIR22HG (MIR22 host gene)
- HOPX (HOP homeobox)
- RNASE1 (ribonuclease A family member 1, pancreatic)
- HGF (hepatocyte growth factor)
- NR4A2 (nuclear receptor subfamily 4 group A member 2)
- NMU (neuromedin U)
- CHRDL1 (chordin like 1)
- ASPN (asporin)
- CPE (carboxypeptidase E)
- IGFBP2 (insulin like growth factor binding protein 2)
- PTGER4 (prostaglandin E receptor 4)
- CEACAM6 (CEA cell adhesion molecule 6)
- SELENOP (selenoprotein P)
- ST6GAL1 (ST6 beta-galactoside alpha-2,6-sialyltransferase 1)
- RAP2A (RAP2A, member of RAS oncogene family)
- JUP (junction plakoglobin)
- ARG2 (arginase 2)
- ZNF331 (zinc finger protein 331)
- HMGN4 (high mobility group nucleosomal binding domain 4)
- BPHL (biphenyl hydrolase like)
- 1060P11.3
- PROM1 (prominin 1)
- TRIB3 (tribbles pseudokinase 3)
- RGS2 (regulator of G protein signaling 2)
- EGR1 (early growth response 1)
- VSIG4 (V-set and immunoglobulin domain containing 4)
- SIK1 (salt inducible kinase 1)
- C5AR1 (complement C5a receptor 1)
- SPON2 (spondin 2)
- FABP6 (fatty acid binding protein 6)
- CLEC7A (C-type lectin domain containing 7A)
- PGAP1 (post-GPI attachment to proteins inositol deacylase 1)
- CHI3L1 (chitinase 3 like 1)
- LGR4 (leucine rich repeat containing G protein-coupled receptor 4)
- BTN2A2 (butyrophilin subfamily 2 member A2)
- ERBB4 (erb-b2 receptor tyrosine kinase 4)
- VAMP8 (vesicle associated membrane protein 8)
- PMAIP1 (phorbol-12-myristate-13-acetate-induced protein 1)
- AZGP1 (alpha-2-glycoprotein 1, zinc-binding)
- HEPH (hephaestin)
- ADIRF (adipogenesis regulatory factor)
- KRT20 (keratin 20)
- NUPR1 (nuclear protein 1, transcriptional regulator)
- GPNMB (glycoprotein nmb)
- SOX4 (SRY-box transcription factor 4)
- RRAGD (Ras related GTP binding D)
- BID (BH3 interacting domain death agonist)
- RGCC (regulator of cell cycle)
- PRUNE2 (prune homolog 2 with BCH domain)
- VAV3 (vav guanine nucleotide exchange factor 3)
- NPIPB3 (nuclear pore complex interacting protein family member B3)
- FGL2 (fibrinogen like 2)
- MFAP5 (microfibril associated protein 5)
- S100A9 (S100 calcium binding protein A9)
- ANK2 (ankyrin 2)
- TYRP1 (tyrosinase related protein 1)
- H2BC8 (H2B clustered histone 8)
- PDZK1IP1 (PDZK1 interacting protein 1)
- QPCT (glutaminyl-peptide cyclotransferase)
- F2RL1 (F2R like trypsin receptor 1)
- NPTX2 (neuronal pentraxin 2)
- ITM2C (integral membrane protein 2C)
- CLDN1 (claudin 1)
- TFPI (tissue factor pathway inhibitor)
- SPINT1 (serine peptidase inhibitor, Kunitz type 1)
- FZD5 (frizzled class receptor 5)
- STON1 (stonin 1)
- BLNK (B cell linker)
- CDH3 (cadherin 3)
- PLLP (plasmolipin)
- ST18 (ST18 C2H2C-type zinc finger transcription factor)
- H2AC6 (H2A clustered histone 6)
- CLC (Charcot-Leyden crystal galectin)
- RAB25 (RAB25, member RAS oncogene family)
- MAF (MAF bZIP transcription factor)
- FABP1 (fatty acid binding protein 1)
- SLC38A1 (solute carrier family 38 member 1)
- CREB1 (cAMP responsive element binding protein 1)
- CDC25B (cell division cycle 25B)
- CD209 (CD209 molecule)
- KIF5C (kinesin family member 5C)
- CHN2 (chimerin 2)
- P4HTM (prolyl 4-hydroxylase, transmembrane)
- WT1 (WT1 transcription factor)
- ANKRD36B (ankyrin repeat domain 36B)
- HSPA6 (heat shock protein family A (Hsp70) member 6)
- BIK (BCL2 interacting killer)
- SOD2 (superoxide dismutase 2)
- CXADR (CXADR cell adhesion molecule)
- HOXD1 (homeobox D1)
- GSE1 (Gse1 coiled-coil protein)

Decreased expression (53):
- ACAT2 (acetyl-CoA acetyltransferase 2)
- ALDH3A1 (aldehyde dehydrogenase 3 family member A1)
- ATP1B1 (ATPase Na+/K+ transporting subunit beta 1)
- CAPNS1 (calpain small subunit 1)
- CBFB (core-binding factor subunit beta)
- CCND1 (cyclin D1)
- CDC42 (cell division cycle 42)
- CDC6 (cell division cycle 6)
- CDK1 (cyclin dependent kinase 1)
- CLU (clusterin)
- COL5A1 (collagen type V alpha 1 chain)
- COL9A3 (collagen type IX alpha 3 chain)
- CSE1L (chromosome segregation 1 like)
- DKK1 (dickkopf Wnt signaling pathway inhibitor 1)
- DOCK10 (dedicator of cytokinesis 10)
- DTL (denticleless E3 ubiquitin protein ligase adapter)
- ELAVL1 (ELAV like RNA binding protein 1)
- EPS8 (EGFR pathway substrate 8, signaling adaptor)
- FOSL1 (FOS like 1, AP-1 transcription factor subunit)
- GALE (UDP-galactose-4-epimerase)
- GINS2 (GINS complex subunit 2)
- HK2 (hexokinase 2)
- LIMA1 (LIM domain and actin binding 1)
- MARCKS (myristoylated alanine rich protein kinase C substrate)
- MARCKSL1 (MARCKS like 1)
- MCM2 (minichromosome maintenance complex component 2)
- MCM5 (minichromosome maintenance complex component 5)
- MELK (maternal embryonic leucine zipper kinase)
- MYO10 (myosin X)
- NET1 (neuroepithelial cell transforming 1)
- NR2F2 (nuclear receptor subfamily 2 group F member 2)
- PBK (PDZ binding kinase)
- PEX11A (peroxisomal biogenesis factor 11 alpha)
- PGD (phosphogluconate dehydrogenase)
- PHLDA1 (pleckstrin homology like domain family A member 1)
- PLSCR3 (phospholipid scramblase 3)
- POLE2 (DNA polymerase epsilon 2, accessory subunit)
- PRDX1 (peroxiredoxin 1)
- RASA1 (RAS p21 protein activator 1)
- RFC2 (replication factor C subunit 2)
- RFTN1 (raftlin, lipid raft linker 1)
- RPN2 (ribophorin II)
- RPS4Y1 (ribosomal protein S4 Y-linked 1)
- SLPI (secretory leukocyte peptidase inhibitor)
- SOAT1 (sterol O-acyltransferase 1)
- TCN1 (transcobalamin 1)
- TM4SF1 (transmembrane 4 L six family member 1)
- TNFAIP3 (TNF alpha induced protein 3)
- TOP2A (DNA topoisomerase II alpha)
- TPD52L2 (TPD52 like 2)
- TRIM16 (tripartite motif containing 16)
- TYMS (thymidylate synthetase)
- UBE2C (ubiquitin conjugating enzyme E2 C)

Gene list: BRD-K46056750_AZD-7762_HS578T_24_h_3.33_um
